Mitochondrion-specific Gene Module M5 From Mouse Brain PMID20616000
Mus musculus, Enrichr library HDSigDB Mouse 2021

Study: PMID:20616000
Set type: gene signatures collected for Huntington's disease research
Resource: https://www.hdinhd.org/

Genes (106):
- Cops6 (COP9 signalosome subunit 6)
- Prdx5 (peroxiredoxin 5)
- Eif3g (eukaryotic translation initiation factor 3, subunit G)
- Mpdz (multiple PDZ domain crumbs cell polarity complex component)
- Mrpl34 (mitochondrial ribosomal protein L34)
- Glul (glutamate-ammonia ligase)
- Psmd13 (proteasome (prosome, macropain) 26S subunit, non-ATPase, 13)
- Stub1 (STIP1 homology and U-Box containing protein 1)
- Txnl4a (thioredoxin-like 4A)
- Cope (coatomer protein complex, subunit epsilon)
- Nagk (N-acetylglucosamine kinase)
- Echs1 (enoyl Coenzyme A hydratase, short chain, 1, mitochondrial)
- Mrps34 (mitochondrial ribosomal protein S34)
- Uchl1 (ubiquitin carboxy-terminal hydrolase L1)
- Mvd (mevalonate (diphospho) decarboxylase)
- Arpc4 (actin related protein 2/3 complex, subunit 4)
- Ube2m (ubiquitin-conjugating enzyme E2M)
- Pfn1 (profilin 1)
- Get3 (guided entry of tail-anchored proteins factor 3, ATPase)
- Cdk5 (cyclin dependent kinase 5)
- Coxfa4 (cytochrome c oxidase associated subunit FA4)
- Tcea2 (transcription elongation factor A (SII), 2)
- Arhgdig (Rho GDP dissociation inhibitor gamma)
- Ppp1r14bl (protein phosphatase 1, regulatory inhibitor subunit 14B like)
- Cuta (cutA divalent cation tolerance homolog)
- Psmc3 (proteasome (prosome, macropain) 26S subunit, ATPase 3)
- Naxe (NAD(P)HX epimerase)
- Eif2b5 (eukaryotic translation initiation factor 2B, subunit 5 epsilon)
- Babam1 (BRISC and BRCA1 A complex member 1)
- Samm50 (SAMM50 sorting and assembly machinery component)
- Dipk1b (divergent protein kinase domain 1B)
- Ech1 (enoyl coenzyme A hydratase 1, peroxisomal)
- Pde6d (phosphodiesterase 6D, cGMP-specific, rod, delta)
- Asl (argininosuccinate lyase)
- Ap2a2 (adaptor-related protein complex 2, alpha 2 subunit)
- Parl (presenilin associated, rhomboid-like)
- Anapc2 (anaphase promoting complex subunit 2)
- Ctsf (cathepsin F)
- Acot7 (acyl-CoA thioesterase 7)
- Cenpb (centromere protein B)
- Tmem147 (transmembrane protein 147)
- Fabp3 (fatty acid binding protein 3, muscle and heart)
- Aamp (angio-associated migratory protein)
- Sri (sorcin)
- Pgd (phosphogluconate dehydrogenase)
- Pcsk2 (proprotein convertase subtilisin/kexin type 2)
- Arl2 (ADP-ribosylation factor-like 2)
- Ctsa (cathepsin A)
- Ergic3 (ERGIC and golgi 3)
- Psmc1 (protease (prosome, macropain) 26S subunit, ATPase 1)
- Tspan4 (tetraspanin 4)
- Dohh (deoxyhypusine hydroxylase/monooxygenase)
- Rab4b (RAB4B, member RAS oncogene family)
- Commd4 (COMM domain containing 4)
- Pard6a (par-6 family cell polarity regulator alpha)
- Zc3h15 (zinc finger CCCH-type containing 15)
- Abcf2 (ATP-binding cassette, sub-family F member 2)
- Apbb1 (amyloid beta precursor protein binding family B member 1)
- Gipc1 (GIPC PDZ domain containing family, member 1)
- Psmb2 (proteasome (prosome, macropain) subunit, beta type 2)
- Eif3d (eukaryotic translation initiation factor 3, subunit D)
- Uqcrc1 (ubiquinol-cytochrome c reductase core protein 1)
- Psme1 (proteasome (prosome, macropain) activator subunit 1 (PA28 alpha))
- Nans (N-acetylneuraminic acid synthase (sialic acid synthase))
- Sin3b (transcriptional regulator, SIN3B (yeast))
- Fdps (farnesyl diphosphate synthetase)
- Tspan13 (tetraspanin 13)
- Psmd2 (proteasome (prosome, macropain) 26S subunit, non-ATPase, 2)
- Rpl6 (ribosomal protein L6)
- Coro1b (coronin, actin binding protein 1B)
- Rnf6 (ring finger protein (C3H2C3 type) 6)
- Zranb2 (zinc finger, RAN-binding domain containing 2)
- Cd99 (CD99 antigen)
- Ndufa9 (NADH:ubiquinone oxidoreductase subunit A9)
- Tubg1 (tubulin, gamma 1)
- Cks1b (CDC28 protein kinase 1b)
- Atraid (all-trans retinoic acid induced differentiation factor)
- Lin7b (lin-7 homolog B, crumbs cell polarity complex component)
- Eif4a3l1 (eukaryotic translation initiation factor 4A3 like 1)
- Tle5 (TLE family member 5, transcriptional modulator)
- Mrpl12 (mitochondrial ribosomal protein L12)
- Psmd7 (proteasome (prosome, macropain) 26S subunit, non-ATPase, 7)
- Psmd4 (proteasome (prosome, macropain) 26S subunit, non-ATPase, 4)
- Fxyd7 (FXYD domain-containing ion transport regulator 7)
- Tst (thiosulfate sulfurtransferase, mitochondrial)
- Pnoc (prepronociceptin)
- Bax (BCL2-associated X protein)
- Ddah2 (DDAH family member 2, ADMA independent)
- B3gat3 (beta-1,3-glucuronyltransferase 3)
- Ccndbp1 (cyclin D-type binding-protein 1)
- Bsg (basigin)
- Unc119 (unc-119 lipid binding chaperone)
- Rpa2 (replication protein A2)
- Tex264 (testis expressed gene 264 ER-phagy receptor)
- Akr1a1 (aldo-keto reductase family 1, member A1)
- Sec13 (SEC13 homolog, nuclear pore and COPII coat complex component)
- Rabac1 (Rab acceptor 1 (prenylated))
- Actr1b (ARP1 actin-related protein 1B, centractin beta)
- Prcc (papillary renal cell carcinoma (translocation-associated))
- Eif6 (eukaryotic translation initiation factor 6)
- Slc25a11 (solute carrier family 25 (mitochondrial carrier oxoglutarate carrier), member 11)
- Eif3l (eukaryotic translation initiation factor 3, subunit L)
- Pin1rt1 (peptidyl-prolyl cis/trans isomerase, NIMA-interacting 1, retrogene 1)
- Cdc37 (cell division cycle 37)
- Mapk8ip1 (mitogen-activated protein kinase 8 interacting protein 1)
- Tpgs1 (tubulin polyglutamylase complex subunit 1)
